Organism: Homo sapiens
Source: Harmonizome dataset Tahoe Therapeutics Tahoe 100M Perturbation Atlas
Set type: drug perturbation
Association: gene-drug perturbation associations by differential expression of gene following drug perturbation
Measurement: gene expression by RNA-seq

Increased expression (100):
- SPARC (secreted protein acidic and cysteine rich)
- LOX (lysyl oxidase)
- NDRG1 (N-myc downstream regulated 1)
- KCNMA1 (potassium calcium-activated channel subfamily M alpha 1)
- SERPINE1 (serpin family E member 1)
- PODXL (podocalyxin like)
- NFE2L1 (NFE2 like bZIP transcription factor 1)
- ABCA1 (ATP binding cassette subfamily A member 1)
- DCBLD2 (discoidin, CUB and LCCL domain containing 2)
- LOXL2 (lysyl oxidase like 2)
- C1D (C1D nuclear receptor corepressor)
- FLNA (filamin A)
- TRIO (trio Rho guanine nucleotide exchange factor)
- BNIP3L (BCL2 interacting protein 3 like)
- CD44 (CD44 molecule (IN blood group))
- L1CAM (L1 cell adhesion molecule)
- THBS2 (thrombospondin 2)
- KLF7 (KLF transcription factor 7)
- SPTBN1 (spectrin beta, non-erythrocytic 1)
- DLG1 (discs large MAGUK scaffold protein 1)
- EGFR (epidermal growth factor receptor)
- EEF2 (eukaryotic translation elongation factor 2)
- STC1 (stanniocalcin 1)
- SOX9 (SRY-box transcription factor 9)
- ATP13A3 (ATPase 13A3)
- SRRM2 (serine/arginine repetitive matrix 2)
- HDAC9 (histone deacetylase 9)
- MBNL2 (muscleblind like splicing regulator 2)
- CD109 (CD109 molecule)
- PRELID2 (PRELI domain containing 2)
- RHOBTB3 (Rho related BTB domain containing 3)
- GPC6 (glypican 6)
- FTH1 (ferritin heavy chain 1)
- FLNB (filamin B)
- SFTPA2 (surfactant protein A2)
- LDHA (lactate dehydrogenase A)
- ZMIZ1 (zinc finger MIZ-type containing 1)
- PSD3 (pleckstrin and Sec7 domain containing 3)
- BHLHE40 (basic helix-loop-helix family member e40)
- FNIP1 (folliculin interacting protein 1)
- SLC22A23 (solute carrier family 22 member 23)
- YEATS2 (YEATS domain containing 2)
- DPYSL2 (dihydropyrimidinase like 2)
- ITPR3 (inositol 1,4,5-trisphosphate receptor type 3)
- MMAB (metabolism of cobalamin associated B)
- WDFY1 (WD repeat and FYVE domain containing 1)
- ARRDC3 (arrestin domain containing 3)
- PALM2AKAP2 (PALM2 and AKAP2 fusion)
- AVL9 (AVL9 cell migration associated)
- ZEB2 (zinc finger E-box binding homeobox 2)
- ESYT2 (extended synaptotagmin 2)
- MYO9A (myosin IXA)
- NAV2 (neuron navigator 2)
- ADGRE5 (adhesion G protein-coupled receptor E5)
- RPS3 (ribosomal protein S3)
- ZBTB7C (zinc finger and BTB domain containing 7C)
- EIF1 (eukaryotic translation initiation factor 1)
- MXI1 (MAX interactor 1, dimerization protein)
- MYADM (myeloid associated differentiation marker)
- PHLDA1 (pleckstrin homology like domain family A member 1)
- PEA15 (proliferation and apoptosis adaptor protein 15)
- ADAM17 (ADAM metallopeptidase domain 17)
- BACE2 (beta-secretase 2)
- STK10 (serine/threonine kinase 10)
- DDIT4 (DNA damage inducible transcript 4)
- PPFIBP1 (PPFIB scaffold protein 1)
- RAB7A (RAB7A, member RAS oncogene family)
- SLC6A6 (solute carrier family 6 member 6)
- MICAL2 (microtubule associated monooxygenase, calponin and LIM domain containing 2)
- APP (amyloid beta precursor protein)
- C1GALT1 (core 1 synthase, glycoprotein-N-acetylgalactosamine 3-beta-galactosyltransferase 1)
- UBAP2L (ubiquitin associated protein 2 like)
- NHS (NHS actin remodeling regulator)
- ADAM19 (ADAM metallopeptidase domain 19)
- HUWE1 (HECT, UBA and WWE domain containing E3 ubiquitin protein ligase 1)
- ZBTB20 (zinc finger and BTB domain containing 20)
- ITCH (itchy E3 ubiquitin protein ligase)
- GBE1 (1,4-alpha-glucan branching enzyme 1)
- RPS2 (ribosomal protein S2)
- PHC3 (polyhomeotic homolog 3)
- NCOR2 (nuclear receptor corepressor 2)
- SF3B1 (splicing factor 3b subunit 1)
- ANK2 (ankyrin 2)
- RACK1 (receptor for activated C kinase 1)
- COL8A1 (collagen type VIII alpha 1 chain)
- ITSN2 (intersectin 2)
- UBAP1 (ubiquitin associated protein 1)
- ERRFI1 (ERBB receptor feedback inhibitor 1)
- AKT3 (AKT serine/threonine kinase 3)
- DAB2 (DAB adaptor protein 2)
- ARHGEF10 (Rho guanine nucleotide exchange factor 10)
- MLLT10 (MLLT10 histone lysine methyltransferase DOT1L cofactor)
- PLAUR (plasminogen activator, urokinase receptor)
- TMOD1 (tropomodulin 1)
- NOTCH2 (notch receptor 2)
- AKAP9 (A-kinase anchoring protein 9)
- DEPP1 (DEPP autophagy regulator 1)
- CEP350 (centrosomal protein 350)
- WWTR1 (WW domain containing transcription regulator 1)
- MIB1 (MIB E3 ubiquitin protein ligase 1)

Decreased expression (100):
HSPA5, AHNAK, GAPDH, AKAP12, S100A10, CDH13, CANX, TMSB10, FN1, VIM, HSP90B1, IFIT3, KCNQ5, PTMA, ADAMTS6, RSAD2, MAP1B, MEIS2, SAMD9, MX2, NUCKS1, SUCNR1, CALM2, TPT1, DIRAS3,
FSTL1, IFIT2, HNRNPA2B1, POTEF, CD99, ZC3HAV1, NAV1, RRBP1, SOD2, DCLK2, CENPF, MAP4K4, DKK1, P4HA2, ABI3BP, GNB4, UBC, TPM1, IGFBP3, CUX1, HSP90AA1, LMNA, TEAD1, RPS6, STAT1,
TPM4, PRSS23, TMSB4X, RPS24, SH3KBP1, CACNA2D3, CSTB, IFI16, SPDL1, LY6E, PARD3, SMC4, IFIH1, CAVIN1, COL5A2, ZNFX1, RIGI, HSPB1, ASPH, PPIB, SRPK2, LRRC17, ANKRD11, TUBB, H3-3B,
ADAM9, SLC38A1, ZMYND8, CDK6, RPL28, HMGB1, RPS15, IL7R, PLXNA2, GARS1, RPLP2, ISG15, PTK2, DEK, ASH1L, IER3, SP100, HNRNPK, ZFAND3, YWHAB, CKAP4, PTPN14, WARS1, PCDH7, NT5C2

Gene list: Flutamide_A-172
Flutamide perturbation in A-172 cell line (Tahoe Therapeutics)
